Silenced gene: ERCC5
Species: Homo sapiens
Database: CM4AI KOLF21J CRISPRi Gene Perturbation Atlas, Harmonizome

Up-regulated genes (234):
ACAA1, ACP4, ADGRF5, ADRA1A, ADRA2A, AFF2, ALKBH3, ALPK2, AMH, AMMECR1, ANGPTL3, ANKRD28, ANXA8, APOO, ARPP21, ARR3, ART1, ARX, ASCL1, ATOH1, ATP13A4, ATP8B1, AVPR1A, AWAT1, BCL2L15,
BHLHA9, BMP5, BSPH1, BUB1B-PAK6, C19orf67, C1orf53, C1orf87, C22orf42, CALHM5, CARD6, CATSPER3, CC2D2B, CCDC154, CCT5, CD22, CDC20B, CDC5L, CDH19, CDKN2A, CELA3A, CERKL, CFAP74, CFHR4, CFI, CHMP7,
CIMAP1D, CIMIP4, CLCA4, CLCNKB, CLEC17A, CLEC3A, CLEC6A, CLIP4, CPLX4, CSN2, CTXN2, CX3CR1, DCST2, DDX60L, DLX4, DMRTC1B, DRC11L, DTHD1, DYDC1, EID2, ENPP3, ENTPD3, ERAS, ERICH6B, EXOC3L4,
FAM153A, FAM86B2, FAM90A1, FCGBP, FFAR4, FGG, FKBP6, FMNL1, FMO2, FNDC11, FOXI3, GATA3, GC, GHDC, GIP, GLT6D1, GNAT2, GNLY, GOLGA8R, GPRC5D, GRAP2, GRIN3B, GSC2, H2AC13, HIGD1C,
HKDC1, HLX, HNRNPAB, HNRNPK, HPCAL4, HTR6, IL23A, IL36R, IL9R, INHA, INHBC, ITGAL, ITLN1, JRKL, KIAA2012, KLK3, KMO, LCT, LDAF1, LHX9, LIPH, LRFN1, LRRC38, LRTM3, LSP1,
LURAP1L, LY6H, LYPD5, MAB21L1, MAPK11, MARS1, MB, MEOX1, MFAP5, MINDY4B, MLANA, MMP20, MMP27, MYOT, NAPSA, NLRP10, NME5, NPC1L1, NTRK1, NUPR1, NXNL1, OR1B1, OR1L8, OR52E4, OR52H1,
OTOR, OTP, P2RX3, PAX6, PCDHA7, PCDHAC1, PCDHB1, PCDHGA3, PCDHGA9, PCDHGB4, PDPR, PGR, PLAG1, PLCZ1, PLET1, PRDM12, PREB, PRF1, PTH, PXDC1, RARS2, RAX, RIOX1, RRH, RTL5,
RTL9, RTN4RL1, SBK1, SCAND1, SCGB1A1, SCNN1D, SCRT2, SEMG1, SERPINA11, SH2D1A, SIX1, SLC22A16, SLC22A25, SLC39A12, SLC5A7, SLC60A1, SLC6A18, SLC6A2, SLFN11, SMPD3, SMR3B, SPANXC, SPARCL1, SPDYC, SPINK13,
SPOCD1, SRRT, SSTR5, TBX10, TCERG1L, TDRD10, TEX101, THEMIS, TMEM138, TMEM156, TMEM236, TMPRSS15, TMPRSS3, TNFRSF6B, TPP2, TPSD1, TRADD, TREX2, TRMT11, TSPAN8, TSPYL1, TTC34, UBE2K, UNC79, VCX3B,
WASF3, WDR97, ZACN, ZGLP1, ZGPAT, ZNF441, ZNF467, ZNF615, ZNF81
